CAMK1D
Homo sapiens, Harmonizome dataset LINCS L1000 CMAP CRISPR Knockout Consensus Signatures

calcium/calmodulin-dependent protein kinase ID. This gene is a member of the calcium/calmodulin-dependent protein kinase 1 family, a subfamily of the serine/threonine kinases. The encoded protein is a component of the calcium-regulated calmodulin-dependent protein kinase cascade. It has been associated with multiple processes including regulation of granulocyte function, activation of CREB-dependent gene transcription, aldosterone synthesis, differentiation and activation of neutrophil cells, and apoptosis of erythroleukemia cells. Alternatively spliced transcript variants encoding different isoforms of this gene have been described. [provided by RefSeq, Jan 2015] (NCBI Entrez Gene Database, 57118)

Link: https://ncbi.nlm.nih.gov/gene/57118
Set type: gene perturbation
Association: gene-gene associations by differential expression of gene A following perturbation of gene B
Measurement: gene expression by L1000 assay

Increased expression (250):
S100A8, KLK10, LCN2, CEMIP, BBOX1, BHLHE41, MSLN, SLPI, ELF3, KLK6, ADD3, P3H2, SRGN, WNT5A, MUC16, S100A9, BAMBI, KLK11, EYA2, CLC, KLK7, NPR3, CLDN10, PODXL, TCN1,
KLK8, TRIM16, LIG1, PHLDA1, SERPINB9, MMP10, TNNT1, PDZK1IP1, TPM2, CLEC11A, SPON1, SDC1, LIMCH1, RCAN1, CLIC5, CCN2, IGFBP2, NTRK2, COPS7A, FGFR3, PUF60, ID4, SORD, TNS3, H1-10,
RGCC, MUC5B, NNMT, BGN, XPO7, FSCN1, FASN, XYLT1, DOK5, PDZD8, RTN2, PRKCA, ARID4A, CNN2, NXN, ELANE, MBOAT2, PRTN3, NLRP2, CXCL5, ASRGL1, KDM5D, NUDT4, ID3, PSMB9,
WWC1, ANOS1, DEFB1, ID1, TAL1, CASP10, CLNS1A, ALDH4A1, ALDH7A1, CELSR1, SCNN1A, FOLR1, PRG2, GUCY2C, GJA1, CYB561, GPX1, TALDO1, SET, AQP3, MDK, HEY1, PDE4B, SERPINE2, CX3CR1,
GPM6A, FABP7, FERMT1, CRABP2, LAMP5, TOMM20, ZW10, PLK1, PIM1, SPOCK2, MMP7, ACTN4, IKBKE, ZNF395, CALR, LOXL2, PI3, DDX42, EIF1AY, CST1, SERPINB6, SIRT3, THY1, BTN3A1, GSTP1,
IDH2, BUB3, SLC4A4, OLFML2A, RUNX3, CDH6, MS4A3, PITX3, LGALS13, ZMYM2, PITX1, PADI2, BCR, SSRP1, GABRP, PLAU, IGFBP4, PDGFRA, SMYD3, JCHAIN, ALDH5A1, LY75, CHST1, ASH2L, KAZN,
POP5, CIRBP, SCGB2A1, KAT7, CALML3, IL20RA, TAPBP, S100A12, RAB11FIP1, GCAT, VCAM1, EPS8L2, DPEP1, TOR4A, TCTN2, ST6GAL1, DCTD, CHST15, CDH11, HLA-B, FAM171A1, CRIP1, EPS8L1, CX3CL1, PPBP,
SERPINB5, NID2, MSMO1, BPI, NCOR2, ARMCX2, MRC2, MMP11, CHI3L1, HNRNPD, ATP10A, CHKB, HTRA1, SLC22A4, PMP2, TEAD4, LBH, CXCL8, UTP14A, SUB1, EPHB3, DHCR24, CLEC5A, SERPINB3, SMAD6,
OLR1, SNCAIP, HRAS, MED22, NCAN, SLC7A11, RFNG, DOCK10, YWHAE, LGR5, BIRC5, FOXM1, SERPINB4, SLC6A3, EIF5A, COL11A1, NBEAL2, TCEA1, GAS6, NR5A1, TFF3, PSIP1, CST6, S100A2, GRAMD2B,
NPDC1, SUPV3L1, U2AF1, CTNNAL1, ERLIN2, ALCAM, AKR7A2, ALDH3B1, FCGR3B, HPF1, TIMP3, PTMS, IVNS1ABP, ABCC4, ENG, TK1, IMPDH2, MCM4, PLEKHS1, DLK1, IGLL1, LRBA, RHCG, SCRIB, PLPP2

Decreased expression (250):
CCL19 SELENOP CPVL IFI27 CXCL13 APOD ISG15 SMPDL3A AKAP12 PLOD2 AP1S2 LUM ZNF91 SRPX SLC38A1 GPNMB PHACTR2 PCP4 PTGER4 GULP1 ADH1B SEMA3C IL13RA2 MGP SPARCL1
ABHD3 ALDH1A2 PLA2G2A GOLGA8A CREB1 GCH1 PPIC SLC19A2 TSPYL5 HPGD BBX MFAP5 STK26 ADAMDEC1 POSTN DPT TMEM106B ABCA8 SPINK2 HSPA1A SPINK1 CADM1 RNASE1 COL4A5 SERPINF1
MAOA PDGFRL IFI44L DMTF1 SC5D PEG3 MS4A4A PLN CST3 ZNF12 COBLL1 TUBB2A FUCA1 CYFIP2 GAPDH TNFAIP8 H2BC12 REV3L TSPAN13 TDO2 GUCY1A1 FDX1 TMED5 AKR1C2 GRB14
FGL2 CCL8 F13A1 GPC3 GDE1 EFR3A PERP GAS7 CHRDL1 TBC1D9 PTK2 DMXL2 COL15A1 CD36 MIR22HG GLS IGF1 PTGER3 RAD51C CD164 DCN GEM MTUS1 NIT1 LY96
CGRRF1 ITPR1 AIM2 XIC CKS2 MS4A6A TPD52L1 CPE SVIL CCNB1 MAN2A1 CDO1 H2BC5 PDE10A RGS5 KCNK1 TES MBL2 SPTSSA HSD17B2 GNG11 AOC3 HOMER1 PCDH9 STK39
LRRFIP1 ACKR1 LGALS3BP FZD6 GNA11 NPTN FHL1 G0S2 SGPP1 OGN CIDEC ACSL1 ASNS CYP1B1 SCG5 RAB32 ABAT NUPR1 CHN2 STK10 RPS6KB1 NOTCH2NLA RNFT1 ANK2 SLC25A46
MFAP4 OSR2 WSB1 MPDZ REEP1 PELO ADGRL2 MAFB CAMKK2 SLC46A3 TXNDC9 IRF9 NIBAN1 TAF9 CD163 BRD2 FOLR2 POLR2D MAP1LC3B TBL2 SAMD4A REEP5 TENM1 UGDH SEPHS2
HSPB8 DCPH1 TMEM176B SUN1 KLF10 CCL18 KMT5B EIF2AK3 KRAS MREG ACSL3 RRAGD IFI6 WASL IFIT1 RNPS1 BASP1 IRS1 GNG12 ASPN MYO5A MEOX2 SHTN1 H2AC8 CAPN6
TMEM135 PDCD10 PFDN4 SNX7 CERT1 SLC38A2 CTBS SLC30A5 SEMA6A TFPI IGF2BP3 PTER THBS4 NBPF10 PFKP MAP4K3 DIO1 OAS1 MTF2 DPYD NOTCH2 ACVR1 TENT5A ZFPM2 EPB41L3
RAB14 ACKR3 SLC35D1 ISG20 MGAT2 STEAP1 LPXN C1orf115 F5 ENPP1 CHORDC1 SRSF10 WTAP TMEM70 RNF139 LGALS2 HDGFL3 TRIB3 SLC26A2 MCTP1 MYO1B CELF1 CCNG2 TMSB15A ZNF410
